Organism: Homo sapiens
Source: Harmonizome dataset NIBR DRUG-seq U2OS MoA Box Gene Expression Profiles
Set type: drug perturbation
Association: gene-drug perturbation associations by differential expression of gene following drug perturbation
Measurement: gene expression by RNA-seq

Increased expression (37):
- LGALS1 (galectin 1)
- RPL38 (ribosomal protein L38)
- RPS9 (ribosomal protein S9)
- C19orf33 (chromosome 19 open reading frame 33)
- RPLP2 (ribosomal protein lateral stalk subunit P2)
- RPS5 (ribosomal protein S5)
- NDUFA11 (NADH:ubiquinone oxidoreductase subunit A11)
- FAU (FAU ubiquitin like and ribosomal protein S30 fusion)
- RPL18 (ribosomal protein L18)
- DHPS (deoxyhypusine synthase)
- RPS18 (ribosomal protein S18)
- ELOB (elongin B)
- RPS15 (ribosomal protein S15)
- S100A9 (S100 calcium binding protein A9)
- VIM (vimentin)
- RPS11 (ribosomal protein S11)
- POLR2L (RNA polymerase II, I and III subunit L)
- COX8A (cytochrome c oxidase subunit 8A)
- RPL37A (ribosomal protein L37a)
- NDUFB7 (NADH:ubiquinone oxidoreductase subunit B7)
- GSTP1 (glutathione S-transferase pi 1)
- TNNT1 (troponin T1, slow skeletal type)
- DDTL (D-dopachrome tautomerase like)
- RPL28 (ribosomal protein L28)
- ECI1 (enoyl-CoA delta isomerase 1)
- PTRHD1 (peptidyl-tRNA hydrolase domain containing 1)
- ROMO1 (reactive oxygen species modulator 1)
- FAHD2A (fumarylacetoacetate hydrolase domain containing 2A)
- CCT7 (chaperonin containing TCP1 subunit 7)
- NDUFB10 (NADH:ubiquinone oxidoreductase subunit B10)
- NME1 (NME/NM23 nucleoside diphosphate kinase 1)
- RPL18A (ribosomal protein L18a)
- CSNK2B (casein kinase 2 beta)
- PSMB6 (proteasome 20S subunit beta 6)
- S100A6 (S100 calcium binding protein A6)
- GPS2 (G protein pathway suppressor 2)
- SSR4 (signal sequence receptor subunit 4)

Decreased expression (17):
GSK3B, PEBP1, LIN9, MAGEA6, CNNM3, ASPHD2, XPO5, ATP1B3, TTC23, ARFGAP3, RRAS2, DNAJB6, HNRNPDL, SF3A1, ACTN1, ATPAF2, HEXIM1

Gene list: BC-52-NW28_1uM
Dose=1uM, Icmt-IN-1, Isoprenylcysteine Carboxyl Methyltransferase Inhibitors targeting ICMT (Novartis, 53388524)
Link: https://pubchem.ncbi.nlm.nih.gov/compound/53388524
